# LJP006 MDAMB231 3H-BMS-387032-1.11

Organism: Homo sapiens
Source: Enrichr library LINCS L1000 Chem Pert
Set type: genes differentially expressed after treatment with a drug or compound
Resource: https://clue.io/

Up-regulated or higher (63):
FGFR4 TSPAN13 KDELR3 SELENOP LAGE3 LIMA1 CPVL SPON2 MAP2K5 SLC1A1 HLA-DRA TIMP3 GPX3 THBS2 PLS3 GATM FPR1 COL10A1 TCF4 CLIC3 COL11A1 EFEMP2 SORD CAV2 CFI
SVEP1 COL1A2 NID2 COMP DCN SLC26A2 LAMA4 SNX10 TNFSF4 SERPINE2 FMO3 TMT1A ALOX5AP RAB31 BEX1 LAPTM5 CD302 SPG11 HBB RNASE6 GJA1 CD300A TFPI2 FABP4 ADAM12
PDGFRA NPR3 DACT1 COX7A1 CA2 ADCY7 AEBP1 MMP11 COL3A1 SCNN1A GRIA2 MXRA5 RARRES2

Down-regulated or lower (97):
ADM, ADO, ADRB2, ARL4A, ARL4C, ATF3, BAMBI, BARD1, BHLHE40, BMP4, BRD2, BTG1, BTG2, CCL5, CD24, CDC25A, CDCA4, CDKN1B, CEBPB, CITED2, CNOT4, CREBBP, CXCL14, CYP1B1, DCLK1,
DDIT4, DNAJB1, DUSP4, DUSP5, DUSP6, EIF5, EMP3, ETS2, FASTKD5, FOSL1, FZD7, GADD45A, GDF15, GEM, HES1, HOXA1, IER2, IER3, IER5, INSIG1, JAG1, JUN, JUNB, KLF10, KLF4,
KLF6, KRT14, LDLR, MAFF, MCL1, MED17, MTF2, MYC, NET1, NFIL3, NFKBIA, NKX3-1, NR4A2, NRIP1, NUP62, PHLDA1, PHLDA2, PLK2, POLR1C, PTGER4, RBM15, RHOB, RPP38, RRAS2, SDC4,
SERPINB2, SERTAD2, SERTAD3, SGK1, SHOX2, SIK1, SLC30A1, SLC5A3, SMAD3, SMAD7, SOX9, SPRY2, TGFBR3, TGIF1, TIPARP, VEGFA, WEE1, YTHDF1, ZC3H12A, ZFP36L1, ZFP36L2, ZNF12
